Organism: Homo sapiens
Source: Harmonizome dataset Tahoe Therapeutics Tahoe 100M Perturbation Atlas
Set type: drug perturbation
Association: gene-drug perturbation associations by differential expression of gene following drug perturbation
Measurement: gene expression by RNA-seq

Increased expression (100):
PABPC1 TXNRD1 TFPI2 POLR2A OGA EEF2 KPNA4 HSP90AB1 RTN4 PHIP XPO1 MARCHF4 EEF1A1 PRKDC KDM3A NFAT5 ADAM17 CAPZA1 NCAPD2 YWHAZ KHDC4 TOP2A RUSC2 KMT2E PCBP2
ERBIN IPO7 SPAG9 FUS NUP153 NPM1 CSDE1 SINHCAF CLTC USP9X CALM2 TEAD1 HSPD1 PTGES3 CTTN TRIO PPFIA1 STK4 SMC4 MIS18BP1 RB1CC1 VDAC1 NCKAP1 NIPBL RRM2
NUFIP2 TJP1 ACTR2 MATR3 UBE2H TAX1BP1 PCNX1 EIF4B SPRED2 YES1 PGK1 PPM1L ADAM9 MARCHF6 RAD21 HSPA8 HSPA5 SYNE2 UBE2D3 GPHN CSE1L SNRNP200 ATAD2 PLCB4 SRPK2
TFG MKI67 TAF1D UBC SEPTIN2 RNF145 KLF7 CHD1 CCNT1 ZFAND3 PER1 PLEC ADAR TMPO ZNFX1 PPME1 ETV3 ESYT2 ARID2 NEK7 PPP3R1 PIP5K1A RLF ZFC3H1 WNK1

Decreased expression (100):
AKAP12, ITPR2, THSD4, YBX3, TMSB10, TANC2, MTHFD1L, RAD51B, AFF3, GAPDH, HMGA2, ATXN1, IMMP2L, OSMR, PDE10A, TAS2R14, RPS3, KCNMA1, HLA-B, ERO1A, PDE4D, IFI6, MT2A, GBE1, SCD,
PRH1, SHANK2, PTMA, PHLDB2, EIF4G3, PITPNC1, POTEF, EGFR, RIMS2, RPL37A, ATRX, RYR3, DOCK5, ERC1, ZBTB20, EXOC4, MCL1, FNDC3B, AGAP1, RNF213, RPL37, ACTG1, RABGAP1L, AEBP2, ZCCHC7,
PYGL, FMNL2, NF1, TPT1, GRAMD1B, EHBP1, MDGA2, CUX1, RPS19, CSGALNACT1, WWOX, DENND5B, RPS12, ATG7, TPM2, EIF2AK2, VCL, FTH1, NLGN1, NCOA7, DIAPH2, LOXL2, CCDC91, TFPI, RERE,
BABAM2, PTK2, MBD5, NHS, BASP1, VIM, USP34, SVIL, PRELID2, MACF1, SUPT3H, RSF1, EGR1, RPL26, CACNA2D1, PATJ, RPL36, CACNA1A, TRIM9, ADARB2, IGF2, EPAS1, RPL31, PPFIBP1, YWHAB

Gene list: S-Adenosyl-L-methionine (disulfate tosylate)_NCI-H23
S-Adenosyl-L-methionine (disulfate tosylate) perturbation in NCI-H23 cell line (Tahoe Therapeutics)
